# Genes Up-Regulated In Endothelial Cells Of zQ175DN Vs WT PMID32681824

Organism: Mus musculus
Source: Enrichr library HDSigDB Mouse 2021
Set type: gene signatures collected for Huntington's disease research
Resource: https://www.hdinhd.org/

Genes (446):
Abcb7, Abhd17b, Abi2, Ablim1, Acvr1, Adcy9, Adgrb3, Adgrl2, Adipor2, Aftph, Agbl4, Aig1, Akap6, Akap8, Ambra1, Ank2, Ank3, Ankrd11, Ankrd17, Apbb2, Arhgef3, Arid1b, Arl15, Ash1l, Asic2,
Atat1, Atp6v0a1, Atp6v1d, Atxn10, Auts2, B3galt1, B3gat3, Babam2, Baz2b, Bcl9, Bclaf3, Bnip3l, Brinp1, Btbd9, Btrc, Cab39l, Cacna1b, Cacnb2, Cadm1, Cadm2, Camk2d, Camk4, Camsap2, Ccdc91, Ccnl2,
Ccnt2, Ccser1, Cdc37l1, Cdc42bpa, Cdh10, Cdh18, Cdh2, Cdh8, Cdk19, Cdk8, Celf2, Celf4, Cep112, Cfap36, Chic2, Chm, Chordc1, Chsy3, Clasp2, Cnot2, Cntn1, Cntnap2, Cog5, Colgalt1, Cop1,
Cpe, Cpsf6, Cr1l, Crebbp, Crebrf, Csgalnact1, Csmd1, Csmd2, Csmd3, Csnk1a1, Csnk1g1, Csnk1g3, Ctif, Ctnna2, Ctnnd2, Cttn, Cul1, Cux1, Cwc27, Cyrib, Dcaf6, Dcc, Dclk2, Ddx5, Ddx50,
Degs1l, Dgka, Dgkb, Dgkz, Dhx57, Diaph2, Dip2c, Dlg1, Dlg2, Dlgap1, Dlgap2, Dnm3, Dock1, Dst, Ebf1, Efna5, Eml6, Enah, Entpd1, Epg5, Epha4, Erbb4, Erc2, Ercc6l2, Esyt2,
Etv6, Evl, Extl3, Eya3, Faf1, Fam117b, Fam13a, Farp1, Fat3, Fbxl17, Fbxl7, Fez1, Fgf14, Fip1l1, Flrt2, Frmd4a, Frmd5, Fry, Fryl, Fth1, Fubp1, Gabpb2, Galnt13, Gbf1, Gmcl1,
Gnal, Golph3, Gpatch2, Gpatch8, Gpc5, Gpcpd1, Gphn, Gria2, Gria3, Grid1, Grid2, Grik2, Grin2a, Grm5, Gucy1a2, Hdac8, Heatr6, Hnrnpc, Hp1bp3, Hs2st1, Hspa4l, Ice1, Ifnar2, Il1rapl1, Immp2l,
Impact, Ino80d, Irf2, Itpr2, Jmjd1c, Kat2b, Kat6a, Kcnd2, Kcnip4, Kcnma1, Kcnq1, Kcnq3, Kcnq5, Kctd16, Khdrbs1, Kidins220, Kirrel3, Klhl2, Klhl7, Kmt2a, Kmt2c, Kpna1, Krit1, Lcor, Lhfpl3,
Lifr, Limch1, Lnpep, Lpcat3, Lpgat1, Lrba, Lrfn5, Lrmda, Lrp1b, Lrrc4c, Lrrc7, Lrrtm4, Lsamp, Luc7l2, Magi2, Maoa, Map2, Map2k4, Matr3, Mbd5, Mblac2, Mbp, Mbtps2, Mcc, Mcu,
Mdga2, Mdn1, Med1, Med13l, Mef2a, Mgat4c, Mipol1, Mllt3, Mog, Mpc1, Mpped2, Mpv17l, Msl2, mt-Atp6, mt-Co3, mt-Nd2, Mycbp2, Myo10, Myo1d, Myrip, Nalcn, Nav2, Nav3, Nbr1, Ncam1,
Nckap1, Ncor2, Ndst3, Nebl, Negr1, Nfia, Nhs, Nkain2, Nlgn1, Nme7, Nos1ap, Npepps, Nrg1, Nrg3, Nrxn3, Nsmce2, Ntm, Ntrk3, Nxpe2, Ophn1, Osbpl1a, Osbpl9, Otud7b, Pak3, Pan3,
Papola, Pard3, Pbp2, Pbx1, Pcdh9, Pcm1, Pcsk1n, Pde4b, Pde4d, Pdgfb, Pds5a, Pdzd2, Phactr1, Phactr4, Phf14, Phf8, Phip, Phlpp1, Pigk, Pip5k1a, Pir, Pitpnc1, Pkm, Pkp4, Plat,
Plekha5, Plppr1, Plppr4, Pnisr, Por, Ppm1b, Ppm1l, Prdm5, Prex2, Prkag1, Prkce, Prpf38b, Prpf4b, Psen1, Psme4, Ptk2, Ptprd, Ptprj, Ptprm, Ptprn2, Pum1, Rab14, Rab31, Rab40c, Rad23b,
Ralgapa1, Ralyl, Ranbp9, Rapgef2, Rbfox1, Rbks, Rbm33, Rbm6, Rbms1, Reep1, Rev3l, Rfx3, Rfx7, Rhobtb1, Rims1, Rin2, Rnf216, Rnf38, Rnpep, Robo1, Robo2, Rock2, Rps6ka5, Rsrc1, Rtn1,
Rybp, Ryr3, Samd12, Samtor, Sar1b, Scfd1, Scg5, Scmh1, Scn2a, Sdf4, Sec61a2, Sema3e, Sema6a, Sema6d, Sez6, Sgcz, Slain1, Slc22a17, Slc30a5, Slco1c1, Smad1, Smarca5, Smc6, Sntg1, Snx10,
Sorbs2, Sorcs1, Sos2, Sox5, Spidr, Srek1, Srgap3, Ssbp2, St3gal1, St3gal4, St3gal6, St6galnac3, Stag2, Stard9, Stk10, Stk3, Stk38, Stox2, Sugp2, Syne2, Synm, Syt1, Taf1b, Tardbp, Tax1bp1,
Tbc1d5, Tcerg1, Tcf12, Tecr, Tek, Tenm4, Tet2, Thoc2l, Thrb, Tia1, Timm9, Tjp1, Tjp2, Tle4, Tmeff2, Tmem178b, Tmtc2, Tnks, Tpr, Trip11, Trps1, Tshz2, Tshz3, Ttc14, Ubap2l,
Ube2e2, Ube2g1, Ube2h, Ube3a, Ubn1, Ubr3, Usp25, Usp45, Usp46, Usp47, Usp9x, Vrk3, Wdpcp, Wwp1, Xkr4, Ypel2, Zeb1, Zfand3, Zfp2, Zmynd8, Zranb2

Study: PMID:32681824
